Clobetasol propionate_NCI-H2122
Homo sapiens, Harmonizome dataset Tahoe Therapeutics Tahoe 100M Perturbation Atlas

Clobetasol propionate perturbation in NCI-H2122 cell line (Tahoe Therapeutics)

Set type: drug perturbation
Association: gene-drug perturbation associations by differential expression of gene following drug perturbation
Measurement: gene expression by RNA-seq

Increased expression (100):
AKAP12 MT2A GAPDH FN1 TMSB10 TRIO HSP90AB1 TBC1D8 SERPINE2 ERRFI1 TOP1 NKD1 SERPINE1 CRIM1 NAMPT RBM39 CUL1 HSP90B1 ALCAM HSP90AA1 HDLBP RYBP ENO1 VIM TXNIP
GBE1 PLOD2 ELL2 FNDC3A VCL FGD4 FKBP5 SYT1 NKTR PABPC1 SIPA1L1 HNRNPD SPATS2L NRG1 ROBO2 FAT1 SREK1 ACSL3 COL6A3 ITGB1 ABCA1 FYN RPS6 PPFIBP1 MAML2
SLC38A2 BIRC3 APLP2 TANC2 ASPH AHNAK ZMYND8 BTAF1 MAGI2 S100P RAD21 OXR1 CANX JAK1 EPS8 RTN4 KDM2A BHLHE40 HNRNPA2B1 LDHA NFE2L2 TPD52 SLC39A14 YWHAE HNRNPC
PDIA3 AKAP13 SYNCRIP KLF6 ARHGAP5 NPAS2 PIBF1 MAML3 RUNX1 CTNND1 ZFP36L1 COG5 ANO6 KIZ HNRNPU IGF2R HIPK2 TPM3 ASH1L PTPN1 RPS8 TFG FBXO11 ASAP1 GOLGA4

Decreased expression (100):
GRB10, TXNRD1, LAMB3, ERO1A, MYO1E, ITGA2, KRT17, SAMD4A, RAB11FIP1, PLAUR, KYNU, LMO7, ATOSA, SLC7A2, JMJD1C, SEMA3C, P4HA1, NDRG1, ATP2C2, IGFBP3, SPAG9, SVIL, PITPNC1, CMIP, ZBTB20,
BACE2, GPCPD1, FNDC3B, NF1, LAMC2, MMAB, NAV2, PDE4D, YWHAZ, DLG1, IFIT2, SQSTM1, BNIP3L, NCOA3, LUC7L3, JUN, SYNE2, XPO1, FMNL2, ARHGEF12, FOXO3, MYH9, ERBIN, NCOA1, ABHD17C,
MUC16, TJP1, MAST4, BTG1, NPEPPS, USP3, IGF2BP2, SREBF2, HMGCS1, GPRC5A, RORA, SLC38A1, ARID4B, SETD5, MYO6, SMURF1, EZR, ZNF207, PATJ, HERC4, ARHGAP21, C1D, USP34, KIAA1217, SMAD3,
SEPTIN2, INHBA, LSAMP, DENND1A, ZCCHC7, GPC6, RPL23, EIF4G2, RPS19, RBMS3, UBR5, RAB10, SASH1, PRKN, ESYT2, RIOK3, MMP12, SOD2, PCM1, NAP1L1, USP9X, CDYL, DST, MYOF, BRWD1
